Gene set: BRD-K82484347_GSK-J2_A549_24_h_0.04_um
Species: Homo sapiens
Database: Harmonizome dataset LINCS L1000 CMAP Signatures of Differentially Expressed Genes for Small Molecules
Set type: small molecule perturbation
Association: gene-small molecule associations by differential expression of gene following small molecule perturbation
Measurement: gene expression by L1000 assay

Increased expression (3):
- SLC1A3 (solute carrier family 1 member 3)
- HNMT (histamine N-methyltransferase)
- TARBP1 (tRNA guanosine 2 -O-methyltransferase TARBP1)

Decreased expression (13):
ACTA2, BHLHE41, DCN, DUSP5, EPCAM, FGFR1, IGF1R, LAMC2, LYZ, NPTX2, PAN2, TBX3, TES
